Chlorambucil-4.5 mg/kg in Corn Oil-Rat-Heart-3d
Rattus norvegicus, Enrichr library DrugMatrix

Set type: genes differentially expressed in rat or human cells and tissues after a compound
Resource: https://ntp.niehs.nih.gov/drugmatrix/

Up-regulated or higher (315):
Mypn, Myadml2, Mapre1, Cacna1i, Tor1aip1, Cavin2, Dpys, Clic2, Sec31a, Utrn, Psmd6, Retsat, Cd48, Cdc42, Glul, Tacr1, Hccs, Tnfsf12, Prdx2, Adipor2, Timp4, Rbbp7, Myo9b, Prkaa2, Cblb,
Yme1l1, Casq2, Secisbp2l, Tnrc6a, Paics, Sertad2, Slc7a9, Cops4, Tep1, Popdc2, Rpl12, Ldb3, Depp1, Hsf1, Cul5, Ppp1r3c, Rims1, Cisd2, Fhl1, Rhoa, Hnrnpa1, Micos10, Zbtb7a, Ghdc, Ybx1,
Efr3a, Mrpl16, Cox7b, S100a16, Herpud1, Mrps15, Tnni3, Enpep, Penk, Cycs, Mrpl18, Stmn1, Rps19, Abra, Sars1, Tsn, Atp2b1, Pola2, Cavin1, Ctsd, Inhbe, Mtmr6, Rpl10, Idh3g, Acadl,
Cd36, Acadvl, Sod1, Pcmtd1, Tns1, Sorbs1, Dapk1, Hspb7, Nsa2, Ndufb10, Dcn, Mxd4, Etf1, Npm1, Acsl1, Psmd4, Cidea, Pdk4, Cox17, Rab12, Papola, Hrg, Use1, Gpatch8, Psmd1,
Akr1b1, Wipf1, Med1, Ctla2a, Txlnb, Ppp1r18, Mylk3, Ube2g1, Pecr, Chrna1, Mpc1, Anp32a, Atp5mc3, Txnip, Ndufv2, Gpihbp1, Hmga2, Hibadh, Pdrg1, Park7, Msi2, Trappc5, HIST1H4B, Clns1a, Baiap2,
Atp5mc2, Ints13, Scn4a, Ubqln4, Rpsa, Usp2, Dstn, Got2, Arl8b, Ncoa1, Sod2, Sh3bgr, Xirp1, Arl6ip5, Htra3, Tle5, Gstm5, Pts, Pdpk1, Bsg, Mrpl45, Rtn4, Atp5f1d, Uqcrc2, Rapgef5,
Gpc1, Lamp2, Oxr1, Sdhb, Cdkn1a, Pdia3, Actn2, Babam2, Tob2, Cpd, Fam162a, Cpne3, Sec61a2, Rpl39, Atf3, Hip1, Acat1, Cyp4b1, Golm1, Eif3a, P2rx5, Ezr, Mtdh, Sertad1, Kcnk3,
Rnf166, Ube2e2, Ckm, Srsf5, Ide, Fblim1, Gpcpd1, Selenow, Adora3, Serpini2, Ddx6, Cldnd1, Actr10, Cops6, Rps15, Btf3, Myl3, Samm50, Rpl23, Folr1, Csrp3, Magt1, Abi1, Abhd8, Swi5,
Atp6v1f, Il6st, Ednrb, Fitm2, Hspa13, Pacc1, Gda, Gstp1, Itgb1bp2, Ldhal1, Cox18, Mgat3, Arrdc2, Csde1, Sesn1, Nlgn2, Cavin3, Hddc2, Cox8b, Son, Cipc, Hspb8, Ppp4r3a, Mlip, Glod5,
Pls3, Ddx24, St3gal5, Slc25a20, Slc26a4, Stat3, Timm23, Atp5pb, Rgs5, Phf21a, Eif5, Vps51, Echs1, Msh2, Plaat3, Rgs4, Dhrs1, Dcph1, Map3k12, Capn15, Cyp26b1, Rai14, Cs, Urod, Tcf4,
Fyttd1, Ehd4, Tnfrsf12a, Slc25a3, Ctsl, Abcc1, Bzw2, Plpp3, Ppp3ca, Gars1, Faap24, Unc5a, Lman1, Atp1b1, Cdk19, Inpp5a, Lmcd1, Rps11, Ube2b, Hoxa1, Pnpla2, Cox6a2, Tsc22d4, Klf9, Etfb,
Dab2ip, Gadd45a, Pcmtd2, Tmem252, Maf, Bfar, Camk2g, Mrpl43, Nptxr, Rpl10a, Kgd4, Bckdhb, Plcd1, Tcp11l2, Fkbp5, Rbm25l1, Snw1, Copz1, Psmc2, Gpr21, Ttn, Ppp2r5c, Nt5e, Sppl2a, Srrm2,
Fabp4, Apbb2, Loxl2, Cdh13, Ak3, Trim63, Banf1, Wbp1l, Emc10, Psma4, Uqcc2, Cacna2d1, Ybx3, Cox5a, Alas2

Down-regulated or lower (285):
Pgap6, Lmod2, Pacsin2, LOC100910973, Serbp1, Dkk3, Zfp36l1, Kansl2, Kmt2b, Cltc, Eif5b-ps1, Kiaa1191, Ndrg4, Chchd3, Pole4, Zfand6, Sf3b2, Tfrc, Ip6k1, Slc25a4, Nap1l4, RGD1561181, Lamtor1, Stard7, Ywhah,
Rps8, Ndufa3, Hadh, Hnrnpk, Cd74, Irf2bpl, C1qbp, Prph, Sln, Palm2akap2, Napa, Kdelr2, Wdr1, Sox18, Ptpn11, Klf4, Hspb6, Fos, Ccdc47, Akr1a1, Rpl32, Mier1, Sptbn1, Sdcbp, Ibsp,
Pln, Gnb1, Calm3, Smpd1, Morc3, Ndufb8, Shank3, Lamtor2, Plxnb1, Uqcrh, Mrfap1, Btg2, Phldb1, Tppp3, Rnf10, Col6a1, Cisd1, Cpt1b, Alb, Sert1, Zfx, Spink8, Atp5f1c, Uso1, Nme2,
Hipk1, Larp4b, Laptm4b, Vim, Eln, Bri3, Psme1, Thap3, Mtus1, Rbpms2, Mmp15, Pccb, Slc12a7, Decr1, Tln1, Ctdsp1, Man1c1, Ctbp1, LOC685548, Ndufaf8, Marchf6, G0s2, Arhgap21, Arid2, Vdac2,
Dph3, Dlc1, Igfbp5, Bmal1, Plk2, Itga7, Hdac5, Fbxw5, Abi3bp, Tmem82, Pttg1ip, Pitpnb, Dynll1, Hrc, Mtch2, Grn, Vdac3, Apoo, Kank1, Ldha, Smad5, Akt1, Rere, Chpt1, Furin,
Rpl6, Ppp1cb, Dock9, Ppfibp1, Ndufa10l1, Anapc5, Tpd52l1, Ntmt1, Srsf11, Ltbp4, Rtl8a, Mybpc3, Acadm, Coa5, Tagln2, Scp2, Cuta, Agl, Bag3, Fat1, Uba2, Dpp7, Cdc5l, Gnao1, Acss2,
Tsen34, Klc1, Sugp2, Mfn2, Pgam1, Ypel3, Vegfb, Lrrc4b, Ndufb7, Sparc, Dusp3, Postn, Tpm1, Ddx50, Snx3, Hcfc1r1, Trim72, Vegfa, Isg20l1, Slc38a2, Ppa1, Mavs, Dennd5a, Pabir1, Zfp36,
Cd63, Guk1, Ppp2r1b, Acaa2, Ldhb, Luc7l2, Hk1, Ciapin1, Pla2g5, Ccni, Plec, Id3, Gja1, Cox7a2l, Pgk1, Clu, Ccdc141, Adprhl1, Tspan3, C20h6orf136, Cdv3l1, Obscn, Rrp7a, Src, Araf,
Pnrc1, Mrpl10, Ppp1r9b, Shb, Ptgr2, Habp4, Nudt4, Cpeb4, Tpt1, Wbp2, Tubb4b, Dnaaf9, Hopx, Acta1, Ddit4l, Acads, Acox1, Lix1l, Cox14, Copa, Fundc1, Myh9, Cav1, Plcg1, Dek,
Ppif, Cfl1, Atp5mc1, Rbm39, Rnpep, RT1-Da, Fhl2, Rps20, Rps17, Pmp22, Fth1, Nisch, Poglut3, Tmem41a, Wdr13, Brox, Snn, Hadhb, Myadm, Nexn, LOC120101643, Crat, Alas1, Nek7, Btbd1,
Egln1, Rhot1, Apoe, Hhatl, Phlda1, Mcrip2, Maf1, Rrad, Mrps7, Lamp1, Dennd2b, Perp, Jam2, Kcna2, Ranbp9, Gypc, Gpx3, Immt, Miga2, Slain2, Nnt, Fabp1, Spop, Nfib, Ccdc80,
Mrps35, Tmem38a, Plpp7, Ndufs2, Psmd12, Fbh1, Rps3a, Sccpdh, Mims1, Ttc19
